Organism: Mus musculus
Source: Enrichr library Disease Perturbations from GEO
Set type: genes differentially expressed in disease samples or models against controls
Resource: http://www.ncbi.nlm.nih.gov/geo/

Up-regulated or higher (432):
2310061I04Rik, Abcd3, Acat1, Acat3, Ackr1, Acox1, Actb, Actg1, Adgrg1, Adgrl1, Ahi1, Akr1a1, Ap2m1, Ap3d1, Hap1, Aplnr, Apoe, Aqp4, Arf1, Arhgdig, Arl3, Arxes2, Astn1, Atp13a2, Atp1b2,
Atp5f1a, Atp5f1d, Atp5mc1, Atp5pb, Atp5pd, Atp5po, Atp6v0d1, Atp6v0e2, B230219D22Rik, B3GNT1, Basp1, BC031181, Bcan, Bdh1, Bex1, Bex2, Bex3, Bsg, Btbd1, Bud31, Calm1, Calm2, Caln1, Calr, Camk2b,
Camta2, Cbx4, Cbx6, Cct6a, Cd9, Cdc42, Cfap36, Chchd10, Chga, Chgb, Cisd1, Clptm1l, Clstn1, Cmip, Cmpk1, Cntn1, Cox19, Cox5a, Cox6a1, Cox6b1, Cpne6, Cs, Cspg5, Cst3, Ctbp1,
Ctnnb1, Ctsl, Cyb5a, Cyc1, Cyrib, D430019H16Rik, Dbi, Dctn2, Dnaja1, Dnajc5, Dner, Dnmt3a, Dynll2, Dynlt1a, Ei24, Eid1, Eif1, Eif3d, Eif3f, Eif3g, Eif4a1, Eif4g2, Eif5a, Elob, Enc1,
Erg28, Ero1a, Fabp5, Fabp7, Fads1, Fads2, Fasn, Fem1b, Fgf13, Fh1, Fkbp8, Fscn1, Fxyd6, Fxyd7, Fyn, Gabrb1, Gap43, Gars1, Gdi1, Gltp, Glud1, Cycs, Gm10269, Gm10335, Gm10709,
Gm12191, Gm12508, Gm13430, Gm14419, GM19420, GM20253, Gm2710, GM3601, Gm5805, Gm6788, Gm8225, Gm9790, Gnb2, Gnb4, Gpm6a, Gprasp1, Gripap1, Gstm5, Gsto1, H2ac23, H2az1, H3f3a, H3f3b, H3f5, Hdac11,
Higd2a, Hint1, Hmgb1, Hmgb3, Hmgcs1, Hmgn2-ps1, Hnrnpu, Hopx, Hpcal1, Hspa5, Hspd1, Idh1, Idh3a, Ilk, Ina, Klhl5, Lgmn, Llgl1, LOC100048552, LOC100503055, LOC100503721, LOC630855, Lpcat1, Lxn, Ly6h,
Maged1, Magee1, Mapre1, Mapre2, Marchf6, Marcks, Marcksl1, Mdh2, Mgll, Mif, Mlf2, Mllt11, Mmd, Mmd2, Morf4l2, Mpc1, Pfn2, Mpnd, Mrfap1, Mrpl30, Msmo1, Mtch1, Nap1l2, Nap1l3, Nap1l4,
Nap1l5, Nbea, Ncald, Nckap1, Ndfip1, Ndn, Ndufa8, Ndufb11, Ndufc2, Ndufs3, Ndufv1, Ndufv2, Ndufv3, Nedd4, Nme2, Nnat, Nptn, Npy, Nrep, Nsg1, Nsg2, Nudt21, Nup88, Nxph1, Oxct1,
P4hb, Pank3, Pcbp1, Pcdhga10, Pcna, Pcp4, Pcsk1n, Pdcd4, Pdcd5, Pdha1, Pdhb, Pdxp, Pebp1, Peg3, Peli1, Penk, Pfn1, Pgam1, Pgrmc1, Phpt1, Pkia, Pld3, Plpp3, Plppr4, Polr2m,
Ppdpf, Ppib, Ppp1ca, Ppp2ca, Ppp2r1a, Ppp3ca, Ppp4c, Prmt1, Psma4, Psmb5, Psmc2, Ptma, Ptms, Ptn, Pttg1, Pura, Pygb, Rab11a, Rab6a, Rab6b, Rac3, Rack1, Rad23b, Ramp1, Ranbp1,
Rap1gds1, Rbbp7, Rbm3, Rcn2, Reep5, Reln, Resp18, Rgs17, Rhbdl1, Rnd2, Rnf208, Rpl10, Rpl10a, Rpl11, Rpl12, Rpl13, Rpl13a, Rpl19, Rpl21, Rpl22l1, Rpl23, Rpl23a, Rpl27, Rpl27a, Rpl28,
Rpl31-ps17, Rpl35, Rpl35a, Rpl36, Rpl37rt, Rpl38, Rpl39, Rpl4, Rpl41, Rpl5, Rpl6, Rpl7, Rpl7a, Rpl8, Rplp0, Rplp1, Rplp2, Rps12, Rps14, Rps15, Rps15a, Rps16-ps2, Rps17, Rps18, Rps18-ps6,
Rps2, Rps20, Rps23, Rps24, Rps25, Rps26, Rps27a, Rps27rt, Rps28, Rps29, Rps4x, Rps5, Rps7, Rps8, Rps9, Rpsa, Rtl8a, Rtn1, Rtn3, S100a16, Sash1, Septin5, Serpine2, Sirt2, Skil,
Skp1, Slc16a1, Slc17a6, Slc22a17, Slc22a23, Slc24a3, Slc25a3, Slc25a4, Slc27a4, Slc3a2, Slc6a1, Slc7a10, Slc7a5, Slco1c1, Smim48, Snap47, Snap91, Snrpd2, Snrpe, Snx17, Acat2, Spin1, Spock1, Sptan1, Sqle,
Srm, Srsf9, Ssr3, Sst, Stard7, Stmn2, Stmn3, Stx12, Sumo2, Sv2a, Syn1, Syn2, Tac2, Tbcb, Tcf25, Tcp1, Thra, Timm10, Tkt, Tmem132a, Tmem163, Tmsb10, Tomm6, Traf3, Trib2,
Tsc22d1, Tsc22d4, Tspan13, Tspan3, Ttc3, Tuba1a, Tubb2a, Tubb2a-ps2, Tubb2b, Tubb3, Tubb5, Tusc3, Txn1, Ubac1, Ubald1, Ube2n, Uba52, Ubl3, Uqcr11, Uqcrc1, Usp10, Vbp1, Vcp, Vdac3, Wasf1,
Wdr6, Wdr82, Wsb2, Ybx1, Ywhab, Ywhae, Zcchc18

Down-regulated or lower (168):
Olig1 Qdpr Ckb Rpl17-ps10 Pkm Sparc Tprg1l Map2k1 Arl6ip1 Prnp Mog Ypel3 App Cox8a Cltc Alas2 Gjb6 Gm16374 Ubb-ps Glul Cystm1 Mt2 Selenop Kcna1 Gabarapl2
Anln Cox7a2 Spp1 Stmn4 Pacs2 Saraf Gpi1 Got1 Pvalb Gpr37l1 Slco1a4 Pink1 Eif5 Rhog Pfkm Morf4l1-ps1 Scd1 Eno1b Chmp5 Gpld1 Pip4k2a Grina Iscu Dbndd2 Rnf13
Snap25 H1f2 Nsf Klk6 Oaz1 Aldoc Ldhb Fgf1 Fa2h Nefl Cap1 Gabarapl1 Clstn3 Tuba1b BC094435 Gpm6b Aplp1 Tmcc2 Desi1 Gpr37 Eif4h Eif4a2 Eef1a2 Septin4 Plekhb1
Hax1 Ndrg1 Plp1 Kcnab2 Rtn4 Gm11702 Anxa5 Cd81 H2bc13 Apod Aldh1a1 Laptm4a Nefm Lpar1 Rnf7 Fth1 Tppp3 Hsd17b11 Ntsr2 Hsph1 Arl2 Rps6-ps4 Tspan2 Hbb-b1 Cfl1
Itih3 Trf Dnajc8 Efhd1 Rhou Nefh Ndrg4 Emc10 Map7d1 Atp5mc3 Tprn Adipor2 Cplx1 Tmeff2 Psmc5 Atp1a2 Chchd2l2 Cox6c Vamp1 Mbp Enpp2 Cox4i1 Bnip3 Eef2 Sparcl1
Tubb4a Mobp Sdcbp Sqstm1 Sdha GM19558 Coxfa4 Fez1 Rcan2 Snrnp27 Sgk1 Ndufa3 Mt1 Lamp1 Evi2a Enpp5 Agt Rhob Ndufs6 Stmn1 Gnas Ppia Atp1b3 Nrsn1 Efnb3
Paqr7 Calb2 Gng11 Gm4076 Tnk2 Tmbim1 Ociad1 Thy1 Hba-a2 Cnp Laptm4b Tpt1 Ank Mal Ca2 Aspa Omg Mag

Set: Spinal Muscular Atrophy, Infantile C0043116 mouse GSE3075 sample 126
Study: GSE3075
